Organism: Homo sapiens
Source: CM4AI KOLF21J CRISPRi Gene Perturbation Atlas, Harmonizome

Up-regulated genes (390):
ACSM6, TGFBR3L, DPY19L4, GRIK3, MTCP1, CFAP65, USP21, CPTP, CTNS, FUT1, RHBDF1, ABCF3, ADAM11, TRIM54, KRABD3, SHANK1, CCDC62, CNTN2, NCDN, PLAC8L1, POGLUT1, SPAG17, ZNF354A, ANGPTL4, FOSL1,
SLCO4A1, SLC16A11, FLNB, PDE11A, YARS2, FRMD1, SLITRK5, TDRD9, IL15, AGAP5, EYA2, PPFIA2, SWSAP1, MYT1, FITM1, UGT1A1, CHP2, MMAA, PITPNM3, UBE2L5, PLEKHJ1, CERS1, RAB31, CTSV, GNRH2,
KANK4, COLGALT2, C6orf52, SP140L, SUB1, RAMP1, LYN, ZNF546, MET, FUOM, RPA4, SEC14L4, PHEX, TMEM209, CD200R1L, CXorf58, WFDC10A, CHRDL1, TREH, RASGRP3, TMPRSS7, LYSMD4, DDX4, TSSK3, C19orf73,
ZNF688, MST1, FBXO32, GPR87, USH1C, TMC7, ESRP2, WNT9B, DRC3, GPRIN3, SMIM10, CLTRN, SYT4, DELE1, KLK10, RHPN1, BAHCC1, ZNF578, BNIP1, IKZF1, BBS9, CEL, BAG3, HYAL1, ZC3H10,
NT5DC1, OR1F1, GPA33, CDC42BPG, SH3RF2, PDZK1, ANAPC2, TPTE2, JAKMIP1, PJVK, EFHB, ZNF841, FAM86B2, RAB40B, GIMAP4, FOXP4, TGFB3, RSPH6A, RIN3, CNRIP1, ARL1, HOGA1, KCNK5, SLC14A1, TM4SF18,
TMEM129, CMBL, DMGDH, KIF26B, DNAJC18, SLC2A4, NTRK2, EFCAB13, ODAD2, SLC5A5, HPCA, KLF1, ECHDC1, CCDC146, PRICKLE3, CXCR2, TEX46, FLRT1, CHRNA10, SNCB, MISP3, ZNF442, ZKSCAN4, HAPSTR2, HPX,
HEY1, ZNF285, CHL1, CTSF, GABRD, NUDT17, TMC3, SIKE1, POU5F2, ZFP69B, MYH15, TMEM272, ADAM33, MMP26, OR10A6, TXK, FCGR2A, DGKQ, ITPRIPL2, NBPF14, CCHCR1, EPN3, ECSCR, ZSCAN29, SFRP2,
HSD11B1, EYA4, CTRL, TOMM5, CIMAP3, LRMDA, DDTL, TTLL4, GRIN1, SNCG, PCDHA1, PCGF1, NOTO, MAGEA4, PIGA, VCX, SCUBE1, ETV7, ZNF584, GLP1R, PLK2, IFI16, WNK4, TIGD6, MC1R,
OR4D1, LRRC27, SERF1A, PCDHB15, C4orf50, DYNC1LI1, SLC25A18, HERC2, ERAP1, PCDHGA12, LRRC73, TMEM233, NPIPA5, SSR2, POU2F3, DDX52, TINAGL1, CCDC73, FBN1, KITLG, PPP2R2C, MAP3K6, C10orf90, VCF1, IFIT1,
TRIM72, SLC7A14, AHNAK2, GHRHR, APOBEC3D, LRRTM3, VTI1A, GPR62, ZC3H11C, TEX10, ITPRIPL1, RCHY1, HTR1E, MFSD6L, SCN2B, TRABD2A, SAMD11, PELO, ATP8B3, C2orf81, HMOX1, EIF1AD, PZP, SERPINA5, MYD88,
IFIH1, ATP6V1G2, DCLK3, SLFN5, CACNA1E, FAM163B, PSMD11, RAD51AP2, PRNP, C13orf42, IFI35, NXNL2, SEMA3B, CACNA1A, CLDN23, PCSK1N, DUSP19, ADGRD2, CCDC184, PAPPA2, CRACDL, PSPN, DENND1C, ARC, ZNF30,
MLF1, OR56A4, OR2D2, LEKR1, UBR7, HPRT1, DCX, SUMO4, CCDC78, FOXO1, TEX19, MUCL3, JAK3, TEKTIP1, USP36, PPP1R3F, DBR1, UQCRC2, MAP1LC3B2, CFAP119, B3GALT1, RHBG, CCDC149, CTSO, BBOX1,
CAPN3, INHBC, TRPM6, TMEM269, PLB1, FADS6, XIRP2, BEND5, KLK15, ZBBX, SPATA16, ASH1L, PLXNA3, PLA2G4C, H4C16, CCDC13, NFKBIE, ATP2C2, ALPK2, GLI1, CR2, TGFB2, ASB16, RFWD3, FAM86B1,
MAG, A2ML1, ZNF540, LMX1B, IDI2, ARHGEF38, ZNF143, GSG1, TMED6, ZBTB12, CD72, APCDD1L, PADI3, E4F1, ERN2, DUSP28, C2CD4D, SGPP2, ECI2, ATP4A, FLACC1, CNEP1R1, SMIM3, TICAM1, MAGEL2,
LRRC3, TUBGCP4, AKAP5, C2, MFNG, H2BC26, ZC2HC1A, ZNF184, PLP2, SPATA2L, BUB1B, CES4A, RPP14, DCHS2, CRACR2A, S100A2, PCBP4, TSGA10IP, GLYCTK, PIWIL2, PCDHB4, CMTM1, PPARG, FNDC7, MMRN2,
TRIM33, NACAD, RTEL1, THSD1, CFAP210, PALM, AGPAT1, OSGIN1, MGAT3, DNALI1, DDIT3, TDRD10, ATP10A, RWDD2B, CSPG4

Silenced gene: CENPK
